Organism: Mus musculus
Source: Enrichr library HDSigDB Mouse 2021
Set type: gene signatures collected for Huntington's disease research
Resource: https://www.hdinhd.org/

Genes (59):
- Amhr2 (anti-Mullerian hormone type 2 receptor)
- Ampd3 (adenosine monophosphate deaminase 3)
- Ankrd42 (ankyrin repeat domain 42)
- Arhgap18 (Rho GTPase activating protein 18)
- Asmt (acetylserotonin O-methyltransferase)
- Atp6v1g2 (ATPase, H+ transporting, lysosomal V1 subunit G2)
- Atrip (ATR interacting protein)
- B3galnt1 (UDP-GalNAc:betaGlcNAc beta 1,3-galactosaminyltransferase, polypeptide 1)
- Cacng2 (calcium channel, voltage-dependent, gamma subunit 2)
- Cisd3 (CDGSH iron sulfur domain 3)
- Dlgap1 (DLG associated protein 1)
- Dnajc13 (DnaJ heat shock protein family (Hsp40) member C13)
- Dtx3 (deltex 3, E3 ubiquitin ligase)
- Flywch1 (FLYWCH-type zinc finger 1)
- Fn3krp (fructosamine 3 kinase related protein)
- Frmd8 (FERM domain containing 8)
- Helb (helicase (DNA) B)
- Ier5l (immediate early response 5-like)
- Kcnb2 (potassium voltage gated channel, Shab-related subfamily, member 2)
- Kcnc1 (potassium voltage gated channel, Shaw-related subfamily, member 1)
- Kctd14 (potassium channel tetramerisation domain containing 14)
- Krt1 (keratin 1)
- Krt2 (keratin 2)
- Krt7 (keratin 7)
- Lgals1 (lectin, galactose binding, soluble 1)
- Ltbp3 (latent transforming growth factor beta binding protein 3)
- Mad2l1bp (MAD2L1 binding protein)
- Mapk13 (mitogen-activated protein kinase 13)
- Nim1k (NIM1 serine/threonine protein kinase)
- Nr2c1 (nuclear receptor subfamily 2, group C, member 1)
- Ocm (oncomodulin)
- Pex16 (peroxisomal biogenesis factor 16)
- Pih1d1 (PIH1 domain containing 1)
- Pik3r3 (phosphoinositide-3-kinase regulatory subunit 3)
- Ppm1d (protein phosphatase 1D magnesium-dependent, delta isoform)
- Ppm1l (protein phosphatase 1 (formerly 2C)-like)
- Psmb8 (proteasome (prosome, macropain) subunit, beta type 8 (large multifunctional peptidase 7))
- Ptgdr (prostaglandin D receptor)
- Ptrhd1 (peptidyl-tRNA hydrolase domain containing 1)
- Reep3 (receptor accessory protein 3)
- Rflnb (refilin B)
- Rnf151 (ring finger protein 151)
- S100a13 (S100 calcium binding protein A13)
- S1pr5 (sphingosine-1-phosphate receptor 5)
- Sec23a (SEC23 homolog A, COPII coat complex component)
- Serinc5 (serine incorporator 5)
- Slc39a6 (solute carrier family 39 (metal ion transporter), member 6)
- Slc5a5 (solute carrier family 5 (sodium iodide symporter), member 5)
- Slc66a2 (solute carrier family 66 member 2)
- Snx18 (sorting nexin 18)
- Spa17 (sperm autoantigenic protein 17)
- Specc1l (sperm antigen with calponin homology and coiled-coil domains 1-like)
- Tcf7l2 (transcription factor 7 like 2, T cell specific, HMG box)
- Tdrd5 (tudor domain containing 5)
- Tle3 (transducin-like enhancer of split 3)
- Tmem150a (transmembrane protein 150A)
- Ttc9 (tetratricopeptide repeat domain 9)
- Ttf2 (transcription termination factor, RNA polymerase II)
- Zmynd8 (zinc finger, MYND-type containing 8)

Gene list: Genes Down-Regulated In HttQ74 Changed Genes Before Transgene Induction In PC12 Cells GSE10581
Study: GSE10581
